# noscapine-1753

Organism: Homo sapiens
Source: Harmonizome dataset CMAP Signatures of Differentially Expressed Genes for Small Molecules
Set type: small molecule perturbation
Association: gene-small molecule associations by differential expression of gene following small molecule perturbation
Measurement: gene expression by microarray

Increased expression (97):
- IFITM3 (interferon induced transmembrane protein 3)
- MED20 (mediator complex subunit 20)
- LPAR2 (lysophosphatidic acid receptor 2)
- CR1 (complement C3b/C4b receptor 1 (Knops blood group))
- IL1RAPL2 (interleukin 1 receptor accessory protein like 2)
- PRDM4 (PR/SET domain 4)
- N4BP3 (NEDD4 binding protein 3)
- BMP6 (bone morphogenetic protein 6)
- RARA (retinoic acid receptor alpha)
- ZNF675 (zinc finger protein 675)
- AFF1 (ALF transcription elongation factor 1)
- STX3 (syntaxin 3)
- HEG1 (heart development protein with EGF like domains 1)
- PATZ1 (POZ/BTB and AT hook containing zinc finger 1)
- NELL2 (neural EGFL like 2)
- ALDH3B1 (aldehyde dehydrogenase 3 family member B1)
- BMP15 (bone morphogenetic protein 15)
- DOK3 (docking protein 3)
- TRIM16 (tripartite motif containing 16)
- SPDEF (SAM pointed domain containing ETS transcription factor)
- STK17B (serine/threonine kinase 17b)
- PAFAH1B3 (platelet activating factor acetylhydrolase 1b catalytic subunit 3)
- ADAM8 (ADAM metallopeptidase domain 8)
- GABPB1 (GA binding protein transcription factor subunit beta 1)
- ACTN1 (actinin alpha 1)
- AGTPBP1 (ATP/GTP binding carboxypeptidase 1)
- OLR1 (oxidized low density lipoprotein receptor 1)
- NEFH (neurofilament heavy chain)
- TMCC1 (transmembrane and coiled-coil domain family 1)
- ARHGAP4 (Rho GTPase activating protein 4)
- ARVCF (ARVCF delta catenin family member)
- MX2 (MX dynamin like GTPase 2)
- RUNDC3A (RUN domain containing 3A)
- ITGAX (integrin subunit alpha X)
- NDRG2 (NDRG family member 2)
- CLSPN (claspin)
- EPOR (erythropoietin receptor)
- RHPN1-AS1 (RHPN1 antisense RNA 1)
- IL24 (interleukin 24)
- CACNG4 (calcium voltage-gated channel auxiliary subunit gamma 4)
- RNF216 (ring finger protein 216)
- PIK3IP1 (phosphoinositide-3-kinase interacting protein 1)
- MYH14 (myosin heavy chain 14)
- NRSN2 (neurensin 2)
- MYL6 (myosin light chain 6)
- SNIP1 (Smad nuclear interacting protein 1)
- DMAC2 (distal membrane arm assembly component 2)
- ARMC8 (armadillo repeat containing 8)
- MMACHC (metabolism of cobalamin associated C)
- KDM6B (lysine demethylase 6B)
- LDHC (lactate dehydrogenase C)
- CLDN7 (claudin 7)
- RPS4Y1 (ribosomal protein S4 Y-linked 1)
- NPY (neuropeptide Y)
- SLC8B1 (solute carrier family 8 member B1)
- OSBPL3 (oxysterol binding protein like 3)
- HEMK1 (HemK methyltransferase 1, mitochondrial release factors N(5)-glutamine)
- PISD (phosphatidylserine decarboxylase)
- WWP2 (WW domain containing E3 ubiquitin protein ligase 2)
- PDE4B (phosphodiesterase 4B)
- SOD2 (superoxide dismutase 2)
- HLA-DOA (major histocompatibility complex, class II, DO alpha)
- ADCY6 (adenylate cyclase 6)
- MICALL2 (MICAL like 2)
- MAP3K2 (mitogen-activated protein kinase kinase kinase 2)
- ZNF408 (zinc finger protein 408)
- OGDH (oxoglutarate dehydrogenase)
- TOP3A (DNA topoisomerase III alpha)
- ARR3 (arrestin 3)
- HDAC5 (histone deacetylase 5)
- DOP1A (DOP1 leucine zipper like protein A)
- OPRPN (opiorphin prepropeptide)
- LMF2 (lipase maturation factor 2)
- MADCAM1 (mucosal vascular addressin cell adhesion molecule 1)
- NCOA3 (nuclear receptor coactivator 3)
- ING4 (inhibitor of growth family member 4)
- RGSL1 (regulator of G protein signaling like 1)
- DBF4B (DBF4B-CDC7 kinase regulatory subunit)
- CSF2RA (colony stimulating factor 2 receptor subunit alpha)
- KLHL21 (kelch like family member 21)
- SLC7A8 (solute carrier family 7 member 8)
- TTLL3 (tubulin tyrosine ligase like 3)
- ERO1A (endoplasmic reticulum oxidoreductase 1 alpha)
- ITGA2 (integrin subunit alpha 2)
- GNAS (GNAS complex locus)
- BCL2L14 (BCL2 like 14)
- MED28 (mediator complex subunit 28)
- ARMC7 (armadillo repeat containing 7)
- PADI1 (peptidyl arginine deiminase 1)
- ACAP1 (ArfGAP with coiled-coil, ankyrin repeat and PH domains 1)
- BMP2K (BMP2 inducible kinase)
- LRRN2 (leucine rich repeat neuronal 2)
- PTK2 (protein tyrosine kinase 2)
- GNA13 (G protein subunit alpha 13)
- FLNB (filamin B)
- DDX11 (DEAD/H-box helicase 11)
- IQCK (IQ motif containing K)

Decreased expression (98):
ADGRE5, ANKFY1, AP5S1, APOBEC3C, ASAP1-IT1, BICDL1, BICRA, BMS1, BRIX1, BYSL, C1orf216, CARM1, CBL, CD69, CDK6, CENPM, CEP72, CHST10, CIDEC, CKB, CNP, COCH, COMMD10, COMMD9, DEXI,
DPH2, EIF2AK2, FANCC, FBXL14, FES, GATB, GIT2, GJD2, GPHN, HSPBAP1, IFRD2, IFT52, INTS11, KCTD3, KIFAP3, LOC100272216, LRPAP1, LTBR, LY96, MAPK3, MBTD1, MINDY1, MLYCD, MNS1, MTHFS,
NFS1, NOD1, NUBP2, NUDT2, OR7E156P, OVGP1, PDSS2, PIK3C2B, PIN1, PPM1G, PPRC1, PRKRIP1, PRRC1, PSMC4, PTER, PTPRCAP, RAB11FIP1, RBM47, RCL1, RCOR3, RHBDF1, RIC8B, RMDN3, RNASEL, RPL13P5,
RPL23AP32, SCO2, SEMA4D, SERPINI2, SLC15A3, SLC27A3, SLC35E3, SLC6A13, TAF15, TJP2, TM7SF2, TMEM14A, TMEM184C, USP20, WRAP73, YJU2B, ZC2HC1A, ZMAT5, ZMYM3, ZNF197, ZNF426, ZNF536, ZSCAN9
